# CPC012 HA1E 6H-BRD-K56196992-10.0

Organism: Homo sapiens
Source: Enrichr library LINCS L1000 Chem Pert
Set type: genes differentially expressed after treatment with a drug or compound
Resource: https://clue.io/

Up-regulated or higher (91):
- ARID1A (AT-rich interaction domain 1A)
- CCL5 (C-C motif chemokine ligand 5)
- ID4 (inhibitor of DNA binding 4)
- ABCA6 (ATP binding cassette subfamily A member 6)
- H2BC21 (H2B clustered histone 21)
- CLEC16A (C-type lectin domain containing 16A)
- PATJ (PATJ crumbs cell polarity complex component)
- CNOT3 (CCR4-NOT transcription complex subunit 3)
- COCH (cochlin)
- EXTL1 (exostosin like glycosyltransferase 1)
- GBE1 (1,4-alpha-glucan branching enzyme 1)
- EHMT1 (euchromatic histone lysine methyltransferase 1)
- EXOC1 (exocyst complex component 1)
- IFNW1 (interferon omega 1)
- DNASE2 (deoxyribonuclease 2, lysosomal)
- EMCN (endomucin)
- APOE (apolipoprotein E)
- NR3C2 (nuclear receptor subfamily 3 group C member 2)
- ACSBG1 (acyl-CoA synthetase bubblegum family member 1)
- EPN1 (epsin 1)
- NPHP4 (nephrocystin 4)
- EGFR (epidermal growth factor receptor)
- COPS8 (COP9 signalosome subunit 8)
- HIC2 (HIC ZBTB transcriptional repressor 2)
- CHMP4A (charged multivesicular body protein 4A)
- H2BC8 (H2B clustered histone 8)
- ELK4 (ETS transcription factor ELK4)
- PARP2 (poly(ADP-ribose) polymerase 2)
- FDPS (farnesyl diphosphate synthase)
- CARMIL1 (capping protein regulator and myosin 1 linker 1)
- CMAS (cytidine monophosphate N-acetylneuraminic acid synthetase)
- NOTCH1 (notch receptor 1)
- ETF1 (eukaryotic translation termination factor 1)
- NAXD (NAD(P)HX dehydratase)
- IFI44L (interferon induced protein 44 like)
- ALG12 (ALG12 alpha-1,6-mannosyltransferase)
- APMAP (adipocyte plasma membrane associated protein)
- CDH2 (cadherin 2)
- NOLC1 (nucleolar and coiled-body phosphoprotein 1)
- CNOT8 (CCR4-NOT transcription complex subunit 8)
- C5 (complement C5)
- NAV2 (neuron navigator 2)
- HLA-DRA (major histocompatibility complex, class II, DR alpha)
- CSF2RA (colony stimulating factor 2 receptor subunit alpha)
- CDC14B (cell division cycle 14B)
- ARL4C (ARF like GTPase 4C)
- C1RL (complement C1r subcomponent like)
- CEP85 (centrosomal protein 85)
- ENPP1 (ectonucleotide pyrophosphatase/phosphodiesterase 1)
- CFH (complement factor H)
- FSHB (follicle stimulating hormone subunit beta)
- CEP104 (centrosomal protein 104)
- CMPK1 (cytidine/uridine monophosphate kinase 1)
- ALDH4A1 (aldehyde dehydrogenase 4 family member A1)
- ACTL8 (actin like 8)
- CREB1 (cAMP responsive element binding protein 1)
- COPZ2 (coat protein complex I subunit zeta 2)
- GPD2 (glycerol-3-phosphate dehydrogenase 2)
- ASAP3 (ArfGAP with SH3 domain, ankyrin repeat and PH domain 3)
- AKAP13 (A-kinase anchoring protein 13)
- ACOX1 (acyl-CoA oxidase 1)
- ZNF407 (zinc finger protein 407)
- HFE (homeostatic iron regulator)
- ULK2 (unc-51 like autophagy activating kinase 2)
- TBC1D1 (TBC1 domain family member 1)
- TMEM230 (transmembrane protein 230)
- CASKIN2 (CASK interacting protein 2)
- ADAM17 (ADAM metallopeptidase domain 17)
- C6orf47 (chromosome 6 open reading frame 47)
- IL22RA1 (interleukin 22 receptor subunit alpha 1)
- DSP (desmoplakin)
- AURKA (aurora kinase A)
- IL27RA (interleukin 27 receptor subunit alpha)
- PLEKHJ1 (pleckstrin homology domain containing J1)
- DTX2 (deltex E3 ubiquitin ligase 2)
- CPNE3 (copine 3)
- NR3C1 (nuclear receptor subfamily 3 group C member 1)
- ALPG (alkaline phosphatase, germ cell)
- AKR1A1 (aldo-keto reductase family 1 member A1)
- RBM6 (RNA binding motif protein 6)
- CYLD (CYLD lysine 63 deubiquitinase)
- DCAF6 (DDB1 and CUL4 associated factor 6)
- ATP6V0E1 (ATPase H+ transporting V0 subunit e1)
- BET1 (Bet1 golgi vesicular membrane trafficking protein)
- LAMP2 (lysosome associated membrane protein 2)
- COMT (catechol-O-methyltransferase)
- ANK1 (ankyrin 1)
- FBXL12 (F-box and leucine rich repeat protein 12)
- COPZ1 (coat protein complex I subunit zeta 1)
- APOOL (apolipoprotein O like)
- FERMT2 (FERM domain containing kindlin 2)

Down-regulated or lower (17):
- CASP2 (caspase 2)
- NUSAP1 (nucleolar and spindle associated protein 1)
- HLA-DRA (major histocompatibility complex, class II, DR alpha)
- TLE1 (TLE family member 1, transcriptional corepressor)
- ITGA6 (integrin subunit alpha 6)
- ATP2B2 (ATPase plasma membrane Ca2+ transporting 2)
- ECEL1 (endothelin converting enzyme like 1)
- EED (embryonic ectoderm development)
- MAPKAPK2 (MAPK activated protein kinase 2)
- KRT4 (keratin 4)
- RECK (reversion inducing cysteine rich protein with kazal motifs)
- FGFR2 (fibroblast growth factor receptor 2)
- UBE2L6 (ubiquitin conjugating enzyme E2 L6)
- LYRM1 (LYR motif containing 1)
- C19orf53 (chromosome 19 open reading frame 53)
- FAM234B (family with sequence similarity 234 member B)
- CDK10 (cyclin dependent kinase 10)
